Organism: Homo sapiens
Source: Harmonizome dataset LINCS L1000 CMAP Chemical Perturbation Consensus Signatures
Set type: small molecule perturbation
Association: gene-small molecule associations by differential expression of gene following small molecule perturbation
Measurement: gene expression by L1000 assay

Increased expression (238):
CPQ, SOCS6, CSN1S1, MSRA, PTGDR, RNPS1, PLA2R1, TRIM44, TNMD, S100A6, LBH, CTAGE1, ARG2, NID2, USP22, CST7, TSBP1, PYHIN1, PPP1R9A, ULK2, PYROXD1, UROD, CD63, LMF1, TXNRD3,
DIAPH3, NSUN7, PPIE, CISD1, ORAI3, P2RY13, TYMS, COPZ1, MARCHF1, ZNF287, MAGI2, MFSD1, EIPR1, CUL9, PRSS16, LINC00588, OPA1, RBPJ, M6PR, MRAP, EEF1A1, IFNA5, MMP27, AUTS2, IFT70A,
TXLNA, FBXO7, ADGRA3, RERGL, GPR18, AGO1, SETBP1, LDHB, VPS35L, PIK3C3, TPM1, IMPACT, IGFBP1, ENOSF1, PHLDA1, CSN3, LALBA, ITM2B, PICALM, FHIT, TBK1, LINC00667, FAM204A, SFI1, ST8SIA3,
NFS1, TTC28, CADPS2, DENND2D, ARHGAP22, PTP4A2, CYP4F3, OGFRL1, PLPPR1, AGTR1, RAC1, FN3KRP, PCCA, ZFPM2, NMBR, GOLGA8H, PPP4R1, ECT2, MGST2, CA1, RRN3, ZNF74, IFNA4, NFYC, THAP12,
ANXA7, KRTAP9-9, TRIT1, TECTA, RACGAP1, KERA, PFN2, KLF2, LPA, CYRIA, ZNF257, SCRN3, KRT15, FAM149A, CREBL2, CACNA1A, DYM, KCTD3, FOXI1, G6PC1, ZMYM4, DPM3, GATAD1, ZNF135, NPVF,
AKAP10, ERLIN2, FBXO4, MED8, CFAP68, ARHGEF12, GSAP, TRIB2, ERMAP, DPAGT1, GOLGA8A, MAGEF1, AFG3L2, KRTAP2-4, TMEM248, EPHA2, KRABD4, DDX43, RAB36, NRIP3, MACROD1, TMEM109, RAB27A, RPL37, COL8A2,
KLHL22, METTL9, SPTA1, NUP43, GNAT3, GALC, ZNF180, NOTCH2NLA, TBC1D5, UBE2L3, SH3GL2, KCNJ10, TSPAN14, EXO5, OR2B6, ZBTB16, NMU, GLRB, ZWINT, TOPBP1, SMAD2, RAB1B, GIMAP4, VEGFA, MYO1F,
ZNF492, DENR, GNG11, NUMA1, HMGN4, MMP8, SERPINB1, ZMYM1, AOAH, CUL5, SSPN, UBE2C, YES1, MMP20, DCLK1, CCDC81, H2AX, IGLL1, TMEM254, EGLN1, APTX, DPYSL4, ZIC4, FAABTP, SP4,
VDAC3, KAZN, CHD8, ECI1, PSMG2, CYP4A11, USP29, IFNA7, KIAA0319L, DLG2, RRM1, PF4V1, FECH, CLEC4M, MAGIX, PIK3C2G, GRM7, NAV2, GRIN2B, LGALS13, KAT5, CDC14B, PMAIP1, S100A12, PAX4,
SDR39U1, GPX5, TRMT5, ANKMY2, NTS, CDH1, MET, ZBTB20, QSOX1, RP2, PPFIA4, MTMR8, DNMT1

Decreased expression (283):
RPS10, IL21R, IL22RA1, SNAI1, IHH, RFX2, TULP1, SLC66A3, PYY2, CDKN2B, TOM1L2, CCL22, RPL32, MAB21L2, GDPD2, SIT1, BAK1, CHRNA5, PDGFB, VAMP5, COL4A2, DDN, SAMD4B, TGIF2, TBX10,
SLC9D1, CYP46A1, PDE6G, E2F8, FER, ABCD1, PLXNA3, DUSP2, CDX2, DONSON, BICRA, CD80, HOXC4, PTCRA, TSLIG3A, RPL7A, ATXN1, CHRNA3, ERF, MYCNOS, IBSP, EPPK1, PYY, BTNL3, FLVCR2,
ST6GALNAC4, SSUH2, NMRK2, EIF5B, STARD13, MELTF, PKD2L1, MAVS, ADAMTS13, RPS18, DDA1, SERTAD3, CTSD, CHGB, PML, MEF2A, ABHD4, MBL1P, KLK14, WDR62, LRRFIP2, SLC29A3, TH, HABP4, CAMK4,
WNT10B, MYO9B, SLC18A3, SLC7A6, TMEM160, GREB1L, MRPS12, IGF2-AS, GUCY2C, CYTH2, NOS3, CLCN1, DOC2B, PSMD8, KCNS1, HS6ST1, MX2, NOS1, CHPF, CALM3, CRYGC, WDR55, PCDH1, ABR, P2RX3,
PKMYT1, KCNH4, RAB3IL1, IFI44, CYB561, ISOC2, OBSCN, KLK15, DAD1, NFKBIB, MYO1E, SLC1A3, POM121, C22orf31, CHD1, HRH2, AOPEP, SLC1A2, B3GNT3, PKIA, TMEM259, TM2D3, BCL2L11, EVL, DGAT1,
ATP1A3, MSI1, VAPB, PPP6R1, BATF3, SST, MYL7, PPP3R1, PRMT7, FAM222B, CAMK2A, IBA57, MKI67, HNRNPAB, REM1, TRIM5, MYBL2, FUT7, TACO1, DCAKD, DOK4, MZB1, ITSN1, ASMT, ADRB3,
ZBTB7B, ACOT8, LMO1, PCNT, NEDD9, DAPK1, ALDH18A1, MRPL33, POU2F2, BTNL8, RAB4B, ISG15, PAWR, TRAF4, ZFYVE21, NCBP1, ATF7IP2, HLA-G, PCDHB12, SCD, TERT, IL17RC, CD99, CBX4, DCAF6,
ABI2, EBI3, SMPD3, BMPR2, GRK2, MCUR1, GNAI2, PCDH8, SACK1E, GPC4, WNT8B, ARID3A, AKAP13, TPSD1, STAT2, MINDY2, CDHR5, PPP5C, THRAP3, ARID3B, GSDMD, IL3RA, NAALAD2, LMX1B, FOXC1,
CCL17, STMN3, DBH, SLC6A4, GHSR, MZF1, PEAK1, ETHE1, HIF3A, TRIM25, MYBPC3, TAC3, PITX3, VIL1, ITPKA, GPX3, CACNB1, FGF6, UBE2M, CACNB3, TNNC1, NAA10, UBE2J1, BNIP1, NEFM,
KIF1C, CLTB, GPRC5C, JAM2, FNDC4, SCN5A, APH1A, ATXN3, RAB40C, ANKRD40CL, CBX6, RABAC1, NHLH1, SYT5, LMCD1, TEF, ZBTB32, NT5DC2, SLC43A3, CCNT1, SH2D1A, KCNAB3, TMA7, LILRB3, FABP2,
CDSN, KDELR1, LINC01260, INKA2, PHF7, NXPH4, ACOT7, ACAA1, RPL27A, SLC6A7, IFI44L, DDX51, PRDX6, PEX2, SLC18A2, FTO, PDZD2, PCDHA5, MTR, PTPRS, TBKBP1, HTRA2, B4GAT1, MST1R, ZIM2,
TACR2, ALS2CL, MFAP2, ITPRID2, BOK, FRMD1, HNRNPUL2, PMVK

Gene list: BRD-K14719962
